Set: LJP006 HS578T 3H-MK-2206-10
Species: Homo sapiens
Database: Enrichr library LINCS L1000 Chem Pert
Set type: genes differentially expressed after treatment with a drug or compound
Resource: https://clue.io/

Up-regulated or higher (76):
ACTC1, AKR1C3, ALDOB, ALOX5, ASPN, ASS1, ATF3, BPHL, CCNG2, CDC42BPA, CEBPD, CES1, CFD, CFH, CHIC2, COL14A1, COQ8A, CTSK, CYP1B1, DCN, DMTF1, DOK5, DPT, DUSP6, EDNRA,
EPAS1, EPHA3, EVI2A, FABP4, GATA3, GATA6, GBP2, GPR137B, H2AC6, HLA-DQA1, HMOX1, HSPA6, IGF1, IL1R1, IL1R2, INSIG1, KDM3A, LGALS4, LUM, MARCKS, MFAP4, MME, MMP9, MYH11, NEB,
OGA, PAPSS2, PCOLCE2, PDGFRA, PELI1, PERP, PLA2G2A, PPOX, RBP4, S100P, SDC2, SFRP4, SLC16A5, SLC35A3, SLC7A7, SPINK1, SPRY1, STC1, STON1, SYNM, TFF1, TFPI, TNNT1, TXNIP, UPP1,
XIST

Down-regulated or lower (36):
- KAZN (kazrin, periplakin interacting protein)
- TIPARP (TCDD inducible poly(ADP-ribose) polymerase)
- NPY (neuropeptide Y)
- DDX3Y (DEAD-box helicase 3 Y-linked)
- NETO2 (neuropilin and tolloid like 2)
- ALDH1A1 (aldehyde dehydrogenase 1 family member A1)
- CRIP1 (cysteine rich protein 1)
- SELL (selectin L)
- ENDOD1 (endonuclease domain containing 1)
- RBP1 (retinol binding protein 1)
- CXCL10 (C-X-C motif chemokine ligand 10)
- AKAP12 (A-kinase anchoring protein 12)
- KIF5C (kinesin family member 5C)
- LIMS1 (LIM zinc finger domain containing 1)
- SULT1A1 (sulfotransferase family 1A member 1)
- AMD1 (adenosylmethionine decarboxylase 1)
- IL6ST (interleukin 6 cytokine family signal transducer)
- MALL (mal, T cell differentiation protein like)
- SRC (SRC proto-oncogene, non-receptor tyrosine kinase)
- EMX2 (empty spiracles homeobox 2)
- CDC25A (cell division cycle 25A)
- CDH2 (cadherin 2)
- LAPTM4B (lysosomal protein transmembrane 4 beta)
- HDAC9 (histone deacetylase 9)
- NTRK2 (neurotrophic receptor tyrosine kinase 2)
- CXCL14 (C-X-C motif chemokine ligand 14)
- CTPS1 (CTP synthase 1)
- IFI44L (interferon induced protein 44 like)
- SPINK2 (serine peptidase inhibitor Kazal type 2)
- EIF2S1 (eukaryotic translation initiation factor 2 subunit alpha)
- RAD23B (RAD23 nucleotide excision repair protein B)
- PDGFA (platelet derived growth factor subunit A)
- NFKBIA (NFKB inhibitor alpha)
- H1-0 (H1.0 linker histone)
- NRN1 (neuritin 1)
- PHACTR2 (phosphatase and actin regulator 2)
